Organism: Homo sapiens
Source: Harmonizome dataset LINCS L1000 CMAP Signatures of Differentially Expressed Genes for Small Molecules
Set type: small molecule perturbation
Association: gene-small molecule associations by differential expression of gene following small molecule perturbation
Measurement: gene expression by L1000 assay

Increased expression (94):
- GZMK (granzyme K)
- TPSB2 (tryptase beta 2)
- DEFB1 (defensin beta 1)
- ENO2 (enolase 2)
- COL6A1 (collagen type VI alpha 1 chain)
- DMBT1 (deleted in malignant brain tumors 1)
- KLF9 (KLF transcription factor 9)
- KIF1B (kinesin family member 1B)
- COCH (cochlin)
- PDP1 (pyruvate dehydrogenase phosphatase catalytic subunit 1)
- STARD13 (StAR related lipid transfer domain containing 13)
- TPSAB1 (tryptase alpha/beta 1)
- LYN (LYN proto-oncogene, Src family tyrosine kinase)
- FGG (fibrinogen gamma chain)
- MMP9 (matrix metallopeptidase 9)
- TFPI (tissue factor pathway inhibitor)
- C1S (complement C1s)
- AKAP8 (A-kinase anchoring protein 8)
- UGCG (UDP-glucose ceramide glucosyltransferase)
- CSGALNACT1 (chondroitin sulfate N-acetylgalactosaminyltransferase 1)
- CYP1B1 (cytochrome P450 family 1 subfamily B member 1)
- ETV1 (ETS variant transcription factor 1)
- CARMIL1 (capping protein regulator and myosin 1 linker 1)
- GZMA (granzyme A)
- KDELR3 (KDEL endoplasmic reticulum protein retention receptor 3)
- HCAR3 (hydroxycarboxylic acid receptor 3)
- MUC5B (mucin 5B, oligomeric mucus/gel-forming)
- CXCL8 (C-X-C motif chemokine ligand 8)
- SLC1A3 (solute carrier family 1 member 3)
- KRT10 (keratin 10)
- PDZK1IP1 (PDZK1 interacting protein 1)
- ALDH1A1 (aldehyde dehydrogenase 1 family member A1)
- SERPINB3 (serpin family B member 3)
- LTF (lactotransferrin)
- RARRES1 (retinoic acid receptor responder 1)
- GATM (glycine amidinotransferase)
- COL1A1 (collagen type I alpha 1 chain)
- PRUNE1 (prune exopolyphosphatase 1)
- NEAT1 (nuclear paraspeckle assembly transcript 1)
- CCND2 (cyclin D2)
- CCL5 (C-C motif chemokine ligand 5)
- IL17RB (interleukin 17 receptor B)
- LCN2 (lipocalin 2)
- CTSB (cathepsin B)
- OXSR1 (oxidative stress responsive kinase 1)
- SLC27A2 (solute carrier family 27 member 2)
- CCL18 (C-C motif chemokine ligand 18)
- METRN (meteorin, glial cell differentiation regulator)
- NTS (neurotensin)
- MARCKS (myristoylated alanine rich protein kinase C substrate)
- IL2RG (interleukin 2 receptor subunit gamma)
- CXCL5 (C-X-C motif chemokine ligand 5)
- SCYL3 (SCY1 like pseudokinase 3)
- SHTN1 (shootin 1)
- HLA-DMA (major histocompatibility complex, class II, DM alpha)
- RGS1 (regulator of G protein signaling 1)
- BEX1 (brain expressed X-linked 1)
- RGS2 (regulator of G protein signaling 2)
- 1060P11.3
- RELN (reelin)
- S100A7 (S100 calcium binding protein A7)
- ME1 (malic enzyme 1)
- TXNIP (thioredoxin interacting protein)
- CDC42 (cell division cycle 42)
- IL6ST (interleukin 6 cytokine family signal transducer)
- SYNGR3 (synaptogyrin 3)
- GLUL (glutamate-ammonia ligase)
- FCGBP (Fc gamma binding protein)
- ALDH2 (aldehyde dehydrogenase 2 family member)
- STXBP1 (syntaxin binding protein 1)
- HLA-DPB1 (major histocompatibility complex, class II, DP beta 1)
- CHMP4A (charged multivesicular body protein 4A)
- PTGES (prostaglandin E synthase)
- BLMH (bleomycin hydrolase)
- ACKR1 (atypical chemokine receptor 1 (Duffy blood group))
- TCN1 (transcobalamin 1)
- CCL20 (C-C motif chemokine ligand 20)
- LY6D (lymphocyte antigen 6 family member D)
- KCNJ2 (potassium inwardly rectifying channel subfamily J member 2)
- GPRC5B (G protein-coupled receptor class C group 5 member B)
- COL9A3 (collagen type IX alpha 3 chain)
- CD3D (CD3 delta subunit of T-cell receptor complex)
- EIF4B (eukaryotic translation initiation factor 4B)
- IL1R2 (interleukin 1 receptor type 2)
- PI3 (peptidase inhibitor 3)
- SERPINB4 (serpin family B member 4)
- FUCA1 (alpha-L-fucosidase 1)
- SLC11A2 (solute carrier family 11 member 2)
- HP (haptoglobin)
- CXCL1 (C-X-C motif chemokine ligand 1)
- CPD (carboxypeptidase D)
- LEPROTL1 (leptin receptor overlapping transcript like 1)
- TNIK (TRAF2 and NCK interacting kinase)
- ABHD6 (abhydrolase domain containing 6, acylglycerol lipase)

Decreased expression (32):
CRYBG1, SWAP70, CLDN3, ACKR3, LMO3, C1orf116, CX3CR1, ABCA8, GSN, TP53I3, FXYD3, IGFBP5, FABP4, CDC20, SPOCK1, PTHLH, IDH1, PABPC4, EIF5A, MEF2C, PPP3CA, PSCA, SORL1, BPGM, ELK3,
EAF2, PTGER4, ELOVL1, ATG3, SNX7, IER5, VCAN

Gene list: BRD-K06569345_HG-5-88-01_HT29_24_h_0.04_um
